Experiment: AK005218 experiment 15
Species: Mus musculus
Database: LncRNA2Target, expression changes after lncRNA knockdown or overexpression

Genes that go up (635):
5730408K05Rik, A2m, A930012O16Rik, Aadac, Abcb1b, Abcc1, Abcc3, Abi3bp, Abracl, Acot2, Acta2, Actc1, Actg2, Actn1, Actr2, Ada, Adam19, Adam21, Adam23, Adam9, Adamts4, Adcy7, Adh7, Agfg1, Ahr,
AI597479, AI661453, Akap12, Akt3, Alcam, Aldh18a1, Alox12e, Alpl, Anapc4, Anln, Anxa3, Anxa5, Aopep, Ap3m2, Appl1, Aqp1, Arf2, Arhgap20, Arhgdig, Arhgef2, Arhgef25, Arhgef28, Arl14ep, Armcx2, Asb3,
Asns, Asnsd1, Atp1b1, Avpr1a, BC028528, Bcat1, Bcl10, Bcl6b, Bco1, Bdnf, Bex3, Bgn, Bok, Btk, C1qtnf3, Ca6, Ca8, Cacna1b, Cacna2d1, Cald1, Calhm2, Calhm5, Camk2g, Camkk1, Cap2,
Capg, Casp12, Cbr3, Ccdc127, Ccl2, Ccl3, Ccl7, Ccn2, Ccn3, Ccn4, Ccn5, Ccnd1, Ccng1, Cd200, Cd24a, Cd44, Cd52, Cd96, Cda, Cdc42ep3, Cdca7, Cdh10, Cdh3, Cdk5rap2, Cenph,
Ces1c, Cgref1, Chac1, Chek1, Chga, Chic1, Chpf2, Chst2, Ckap2, Ckap4, Cklf, Cldn10, Clec2d, Clmp, Cnn1, Cnn2, Cnn3, Col12a1, Col14a1, Col16a1, Col8a1, Cpe, Crlf1, Crlf2, Cryab,
Crygb, Csf1, Csgalnact1, Csgalnact2, Csrp1, Ctla2b, Ctps1, Ctse, Cxcl14, Cxcl5, Cyb5r1, Cyba, Cyp1b1, Dach2, Dapp1, Dbf4, Ddit3, Ddit4l, Ddx25, Dennd2b, Dkk2, Dlx2, Dnajc10, Dnm3os, Dnmt1,
Dnmt3l, Doc2a, Dok1, Dpysl3, Dtl, Dusp12, Dync1li1, E2f6, Ecm1, Ect2, Eef1a2, Efna4, Efnb2, Elk3, Emb, Enpp1, Epb41l3, Ephb3, Eps8, Ero1a, Esd, Esr1, Esyt3, Etv5, Etv6,
Evi2a, Exo1, F2r, F3, Fabp7, Fam111a, Fam114a1, Fam13c, Fam174b, Fbln2, Fbln5, Fbxo17, Fbxo25, Fer, Fes, Fez1, Fez2, Fgf7, Fhit, Fignl1, Fkbp10, Fkbp11, Fli1, Flna, Flnb,
Flt3l, Fmnl3, Fmod, Fmr1, Fn1, Fndc1, Fosl1, Fpr-rs3, Fstl1, Fubp1, Fyn, Gabrb1, Gadd45a, Gadd45b, Gadd45g, Galnt7, Gap43, Gas2, Gas5, Gast, Gdf15, Ggcx, Gjc1, Gkn2, Glce,
Glipr1, Glipr2, Glis2, Gm6607, Gnai3, Gnat2, Gng10, Golim4, Gpatch4, Gpc3, Gpx1, Grem2, Gsta3, Gsta4, Gstp3, Gt(ROSA)26Sor, Guca1b, H2-D1, H2bc22, Has2, Haspin, Hbegf, Hcn2, Hdgfl3, Hdhd5,
Hells, Herpud1, Hes1, Hgf, Hif1a, Hmga2, Hs6st2, Hsd17b1, Htra2, Hyi, Icam1, Id3, Ift57, Igdcc4, Igfbp2, Ihh, Il13ra1, Il13ra2, Il18, Il1r1, Il1rn, Impa2, Inhba, Inhbb, Iqgap2,
Irag1, Irx3, Itgav, Itgb1, Itgb5, Jak2, Jam3, Kap, Kcnk2, Kdelr2, Khdrbs3, Kiss1r, Kitl, Klf7, Klhl5, Krit1, Krt32, Krt34, Krtcap2, Large1, Lbh, Lclat1, Lgr5, Lima1, Lims1,
Lman1, Lmcd1, LOC100861722, Loxl2, Loxl3, Lpin3, Lrrk1, Lrrk2, Lsp1, Lst1, Ltbp2, Luc7l3, Lxn, Lysmd2, Lyz2, Magea4, Maged2, Magel2, Mak16, Map4k1, Marcks, Mbd4, Mcm10, Mcub, Mdfic,
Mdm4, Meg3, Melk, Meox2, Mfap5, Mfsd6, Mgat2, Mis12, Mlf1, Mllt11, Mns1, Mov10l1, Mphosph8, Mrpl52, Ms4a10, Msn, Msx3, Mthfr, Mustn1, Mxd3, Mycbpap, Myh9, Myl9, Myo1b, Myo1h,
Myof, Myzap, Naalad2, Nap1l1, Nap1l2, Nap1l5, Nars1, Ncam1, Ncapg, Ndc80, Ndrg4, Neat1, Niban1, Nkd1, Nlrp3, Nop16, Notum, Nox4, Nprl3, Npy, Nqo1, Nrcam, Nucb2, Nudcd1, Nudt4,
Nuf2, Nup85, Olfml3, Or51b4, Osmr, P3h3, P4ha2, Pak1, Palld, Panx1, Pappa, Pbx3, Pck2, Pcolce2, Pcsk1, Pdgfc, Pdia5, Pdk3, Pdlim2, Pdlim5, Pdzrn3, Pfn2, Phldb2, Pkd2, Pla2g4a,
Plat, Plaur, Plcb4, Plcg2, Plekhh2, Plekho1, Plk2, Plk4, Pllp, Plpp1, Pls3, Plxdc2, Plxnc1, Pmaip1, Pold1, Pole2, Poli, Polk, Polr1b, Pon3, Pou3f2, Pou4f3, Ppp1r17, Ppp1r3c, Prim2,
Prkg2, Prmt3, Prps1, Prss23, Psip1, Psmc3ip, Psph, Ptbp2, Ptger4, Ptgfr, Ptgir, Ptgis, Ptgs1, Ptprcap, Ptprf, Ptprn, Ptpru, Ptx3, Pvt1, Qpct, Rab2a, Rab32, Rad51ap1, Rai14, Ramp1,
Rap1b, Rasd1, Rasl11b, Rasl12, Rassf1, Rassf5, Rbm43, Rbpj, Rcn1, Rcn2, Rcn3, Rexo2, Rgs10, Rgs7, Rheb, Ric8a, Rin1, Ripk3, Rnf157, Robo1, Ror2, Rp2, Rprd1a, Rrad, Rras2,
Rrm2, Rsph1, Rsrp1, Runx1, S100a4, Scara3, Scarb2, Scel, Sec23a, Sec24d, Selenof, Selenoh, Selenom, Selenow, Serf1, Serp1, Serpina3g, Serpinb1a, Serpinb6b, Serpinb7, Serpinb9, Serpinb9b, Serpine1, Serpine2, Serpini1,
Sfrp1, Sfrp2, Sgca, Sh3bgrl3, Sh3yl1, Shprh, Sik1, Ska2, Slamf9, Slc16a11, Slc1a4, Slc25a24, Slc30a7, Slc38a1, Slc39a6, Slc4a3, Slc7a11, Slc7a3, Slc7a5, Smarcad1, Smc2, Smc4, Smim3, Smoc2, Smpdl3b,
Smtnl1, Snai2, Snhg8, Snx4, Snx5, Sox11, Sox9, Spart, Spata6, Spn, Spop, Spp1, Sprr1a, Sprr3, Spry1, Sptb, Srgap3, Srpx2, Ssr1, Stard3nl, Steap1, Stt3a, Stx1a, Sucnr1, Supt20,
Suv39h2, Syn3, Syne1, Synpo, Syt11, Sytl2, Tagln, Tagln2, Tars1, Tasor2, Tbc1d19, Tcap, Tcf12, Tcfl5, Tcl1b3, Tenm3, Tes, Tesmin, Tgfb3, Tgfbi, Thbs1, Thbs2, Thy1, Thyn1, Tiam1,
Timp1, Timp3, Tlr2, Tmeff1, Tmem165, Tmem266, Tmem47, Tmsb4x, Tmtc4, Tnc, Top2a, Topbp1, Tpm1, Tpm2, Tpm4, Trac, Trib3, Trim59, Trip13, Tro, Tsc22d1, Tsix, Tssk1, Ttc39b, Ttll1,
Tubb3, Tubb6, Tubgcp3, Ubd, Ube2t, Uchl1, Uggt2, Unc5b, Usp1, Utp18, Vamp5, Vangl2, Vash2, Vmp1, Vstm2a, Vsx2, Wdhd1, Wdr1, Wdr75, Wipf1, Wls, Wsb1, Wwp1, Xrcc5, Zbtb25,
Zfp239, Zfp296, Zfp352, Zfp46, Zfp54, Zfp62, Zfp638, Zfp758, Zik1, Zwilch

Genes that go down (954):
2310061I04Rik, A530016L24Rik, Aacs, Aamdc, Abca3, Abcb6, Abcf1, Abhd14b, Abhd15, Abhd17a, Abhd5, Acaa1b, Acaa2, Acacb, Acadl, Acadm, Acads, Acat2, Acbd6, Acer2, Acly, Aco1, Aco2, Acot13, Acot4,
Acot5, Acox1, Acp5, Acsl1, Acss2, Actr1a, Actr1b, Acvr2b, Adamts15, Adcy6, Adh1, Adhfe1, Adig, Adipor2, Adissp, Adora1, Adprs, Adtrp, Afg1l, Afg3l2, Ago2, Agpat1, Agpat3, Agt, Ahcyl2,
AI464131, Ak2, Ak3, Ak4, Akr7a5, Akt2, Alad, Alas1, Aldh1a7, Aldh1l1, Aldh2, Aldh9a1, Alkbh5, Amacr, Amy1, Ang, Angptl2, Angptl4, Ankrd24, Anxa8, Apex2, Aph1a, Apmap, Apoc1, Apoc3,
Apoc4, Apoe, Arhgef18, Arl2bp, Arl4a, Arrb1, Arsa, Arxes1, Aspa, Atad3a, Atf6b, Atl2, Atp1a2, Atp2a2, Atp5me, Atp6v0a1, Atp6v0b, Atp6v0d1, Atp6v1e1, Atp9b, Atpaf2, Atxn2, Atxn7l1, Atxn7l3, AW112010,
Bag4, Bag6, Bap1, Bbln, BC003965, BC029722, Bcat2, Bckdha, Bckdhb, Bcl2l13, Bkgd, Brd2, Brms1, Bscl2, Btd, Btg2, C030006K11Rik, C1qtnf6, C3, Ca13, Ca3, Ca5b, Capn1, Card10, Carhsp1,
Cavin1, Cbr1, Cbr4, Cbx4, Ccdc22, Ccl8, Ccnd3, Ccnk, Cd320, Cd34, Cd55, Cd99l2, Cdc25a, Cdc27, Cdip1, Cdk6, Cdkn1c, Cdo1, Cebpa, Cenpx, Cerk, Ces1d, Cfap410, Cfd, Chchd10,
Chchd3, Chchd4, Chgb, Chp1, Ciao3, Ciapin1, Cib2, Cidec, Cirbp, Cisd1, Cited4, Cldn1, Clmb, Cln3, Cluh, Cmbl, Cnnm2, Coa3, Cog8, Commd9, Coq5, Coq6, Coq7, Coq9, Coro1b,
Cox14, Cox19, Cox6b2, Cox7a1, Cox8b, Cpeb3, Cpt2, Cpxm1, Crat, Creb3l1, Creg1, Creld1, Crip2, Cryba1, Cs, Csad, Ctdsp1, Ctsb, Cxcl1, Cxcl12, Cxcl13, Cxcl16, Cxxc1, Cyb561, Cyb561d2,
Cyp2a12, Cyp2f2, Cyp4b1, Cyp51, Cyth1, Cyth2, Dag1, Dalrd3, Dapk1, Dapk3, Daxx, Dbp, Dbt, Dcaf11, Dcn, Ddhd2, Deaf1, Decr1, Dexi, Dgat1, Dgcr6, Dhcr7, Dhrs11, Dhrs3, Dhrs4,
Dhrs7b, Dipk2a, Dlat, Dmrt2, Dnaaf5, Dnajc11, Dnajc5, Dnmt3a, Dolk, Dpep1, Dpp3, Dpp7, Dpt, Dstyk, Dtx2, Dusp1, Dusp18, Dusp22, Ear1, Ear2, Ebp, Ech1, Echs1, Eci1, Ecrg4,
Eef2, Egln1, Egln3, Egr1, Egr2, Ehd2, Ehhadh, Eif2ak1, Eif2b4, Eif2b5, Ell, Elmod3, Elof1, Elovl3, Emc6, Emc9, Enpp5, Entpd2, Entpd6, Eomes, Ephx2, Epor, Eral1, Ermp1, Errfi1,
Etfb, Etfbkmt, Etv3, Extl3, F7, Fah, Fahd1, Fam107b, Fam117a, Fasn, Fbln1, Fbrs, Fbxo42, Fbxo8, Fbxw5, Fcgrt, Fdx1, Fdxr, Fem1a, Ffar2, Fgd6, Fgf10, Fgfrl1, Fgl2, Fh1,
Fiz1, Fkbp2, Fkbp4, Fkbp5, Fkbpl, Flot2, Flvcr2, Fmc1, Fmo1, Fmo2, Fos, Foxo1, Fuom, Fxyd1, Fyco1, G6pdx, Gabarapl1, Galc, Gale, Gamt, Ganc, Gatd3a, Gbe1, Gcdh, Gda,
Gdap10, Gdf10, Gdpd2, Get3, Gfm2, Ggt5, Ginm1, Gk, Glrx, Glud1, Glul, Glyr1, Gnpat, Gpd1, Gpd2, Gpi1, Gpnmb, Gpr146, Gpt, Gpt2, Gpx3, Grhpr, Gria4, Grina, Gsn,
Gstt2, Gstz1, Gucd1, Gucy1b1, Gyg1, Gys1, H1f0, H1f2, H2bc4, H3c15, H4c8, H4c9, H6pd, Hacd3, Hacl1, Hadh, Hadha, Hebp1, Hectd1, Heph, Hexim1, Higd2a, Hint2, Hlcs, Hmbs,
Hmg20a, Hmg20b, Hmgcr, Hmgn5, Hmox1, Hnrnpc, Hopx, Hoxb8, Hsd17b11, Hsd17b12, Hsd17b4, Hsdl2, Hspa1a, Htra1, Htra3, Hycc1, Icmt, Idh3a, Idh3b, Ier2, Iffo2, Ifi27l2a, Ifi27l2b, Ifitm2, Ifrd2,
Igbp1, Igf1, Igf2r, Igfbp3, Igfbp6, Il15ra, Il17ra, Il6ra, Ilrun, Immt, Impdh1, Ing4, Ints9, Irf4, Irs1, Irs2, Isca2, Isoc1, Isyna1, Itga6, Itga7, Itih4, Itih5, Itpk1, Itpka,
Jarid2, Jmjd8, Junb, Kcnb1, Kcnk3, Kif13a, Klb, Klf13, Klf5, Klf9, Klhl25, Kmt2c, Kmt5a, Kyat3, L2hgdh, Lactb, Lamtor1, Lamtor3, Lamtor4, Larp1b, Lbp, Lcn2, Ldb2, Ldhb, Ldlrap1,
Letm1, Letmd1, Lgals12, Lgals3bp, Lipe, Lipg, Lman2, Lmf1, Lmo2, Lmo4, Lonp2, Lpcat3, Lpin1, Lppos, Lsm1, Lss, Ltbr, Lum, Lypd1, Lyrm1, Macrod1, Maip1, Map2k3, Map3k11, Map3k5,
Map3k6, Mapk6, Mapkapk2, Mapre1, Mapre3, Marc2, Max, Mbd1, Mc2r, Mc5r, Mcat, Mccc1, Mcee, Mcl1, Mcrip2, Mcts2, Mecr, Med10, Med15, Med24, Men1, Mfn2, Mfsd8, Mgll, Mgst3,
Mid1ip1, Mif4gd, Miga2, Mitf, Mknk2, Mlec, Mlf2, Mlx, Mlxipl, Mlycd, Mmd2, Mmp14, Mmp2, Mmp3, Mndal, Mocs2, Mpdu1, Mrap, Mrpl12, Mrpl14, Mrpl18, Mrpl19, Mrpl34, Mrpl38, Mrpl45,
Mrpl46, Mrpl47, Mrps11, Mrps35, Mrps7, Mrrf, Ms4a4d, Msra, Mt1, Mt2, Mta2, Mterf4, Mtfp1, Mtres1, Mul1, Mvd, Myo19, N4bp2l1, Nadk, Naglu, Nampt, Nap1l4, Narf, Natd1, Ncbp2as2,
Ndrg2, Ndrg3, Ndufa10, Ndufa6, Ndufaf1, Ndufaf4, Ndufb2, Ndufb7, Ndufs7, Ndufv1, Necap1, Nfkbib, Ngfr, Nicn1, Nid2, Nkiras2, Nmnat1, Nnat, Noct, Npl, Nploc4, Nr1d1, Nr1h3, Nr4a1, Nrbp2,
Nrep, Nrg4, Nsdhl, Nudt1, Nudt7, Nudt9, Odc1, Ogdh, Ogn, Opa1, Opa3, Oplah, Orm1, Ormdl3, Osbpl11, Osbpl1a, Osbpl5, Osr2, Otud7b, Ovca2, P2rx4, Pafah2, Pank1, Paqr7, Parm1,
Parp4, Pbx2, Pbxip1, Pcca, Pccb, Pcx, Pdcd4, Pdhb, Pdk1, Pdk2, Pdk4, Pea15a, Peg3, Pemt, Penk, Pepd, Pex11a, Pex13, Pex14, Pex16, Pex19, Pex3, Pex5, Pex6, Pfkfb1,
Pfkl, Pgap2, Pgghg, Pgm2, Pgp, Pgrmc2, Phb1, Phf12, Phpt1, Phtf2, Pigq, Pigyl, Pim3, Pla1a, Pla2g12a, Pla2g15, Pla2g6, Plaat3, Plbd1, Plekhf2, Plin2, Plin3, Plin4, Plin5, Plk3,
Plod1, Plod2, Plvap, Pmm1, Pmm2, Pmvk, Pnkd, Pnpla2, Poldip2, Polg, Pomt1, Pop5, Por, Porcn, Ppa1, Ppara, Ppargc1b, Ppif, Ppp1r15a, Ppp1r1a, Ppp2r1b, Ppp5c, Pptc7, Pradc1, Prkaca,
Prkrip1, Prlr, Prodh, Prxl2a, Psap, Psen2, Psma1, Psmb7, Psmd13, Psmd3, Ptcd1, Ptdss2, Ptges2, Ptgr3, Pxmp2, Pxmp4, Qdpr, Qsox1, Rab1b, Rab22a, Rab34, Rab3d, Rab40b, Rab5c, Rad51d,
Ralgds, Ramp2, Rasa2, Rbm47, Rbp4, Rbpms, Rbpms2, Reep6, Retn, Retnla, Retsat, Rfng, Rgs2, Rhbdl1, Rhob, Rhot2, Rilpl2, Rin2, Riox1, Rmnd5a, Rnase4, Rnf10, Rnf14, Rnf167, Rnf185,
Rnf44, Rnpepl1, Rpia, Rpp25, Rps6kb2, Rreb1, Rtf2, Rtn2, Rtn3, Rxrg, S100a1, Saa3, Samd8, Sbk1, Sc5d, Scara5, Scarb1, Scg2, Scn10a, Sdha, Sdhb, Sdhc, Sdhd, Sec16b, Selenbp1,
Selenop, Septin9, Serhl, Serpina3n, Sf1, Sfxn1, Sfxn2, Sgpl1, Sgta, Sh2b2, Sh3glb2, Sidt2, Sigmar1, Sirt2, Sirt3, Slc10a6, Slc16a1, Slc16a6, Slc1a5, Slc24a3, Slc25a10, Slc25a11, Slc25a19, Slc25a20, Slc25a26,
Slc25a33, Slc25a35, Slc25a39, Slc25a42, Slc25a44, Slc25a51, Slc26a6, Slc27a1, Slc27a4, Slc2a4, Slc35a4, Slc35b1, Slc35b4, Slc43a3, Slc44a3, Slc4a2, Slc4a4, Slc5a6, Slc60a2c, Slc9b2, Smim12, Smoc1, Snrk, Snta1, Socs2,
Sod3, Sord, Sorl1, Sort1, Sox18, Spag1, Sparcl1, Spen, Spon2, Spryd4, Srebf1, Srebf2, Srf, Srpra, Ssbp4, Stab2, Stat1, Stat3, Stat5a, Steap4, Stk11ip, Stk16, Stk32c, Stom, Sulf2,
Sult1a1, Sult5a1, Supt4b, Supt6, Susd2, Syn2, Sys1, Taf7, Tapbp, Tbc1d13, Tbcel, Tbrg4, Tdo2, Tdrp, Tecpr1, Tecr, Tefm, Tek, Tenm4, Tesk1, Tex2, Tex261, Tgm2, Tgoln1, Thrsp,
Timm13, Timm44, Timm50, Timm8b, Tinag, Tiparp, Tlcd1, Tle1, Tm7sf2, Tm9sf4, Tmcc3, Tmem101, Tmem11, Tmem115, Tmem120b, Tmem131l, Tmem135, Tmem140, Tmem14c, Tmem234, Tmem242, Tmem250, Tmem268, Tmem45b, Tmem53,
Tmem60, Tmem9b, Tmigd1, Tmt1b, Tnrc6b, Tns2, Tnxb, Tob2, Tomm40, Tomm6, Tor2a, Tpcn1, Tpgs1, Tpp1, Traf4, Trafd1, Triobp, Trp53inp2, Tspan14, Tspan7, Tst, Ttyh2, Txnip, Tysnd1, Uba1,
Ubac1, Ube2d1, Ube2g2, Ube2m, Ube4a, Ubqln4, Ubxn2a, Unc119, Uqcc1, Uqcr10, Uqcrc1, Uqcrfs1, Urm1, Usp19, Usp2, Usp4, Usp5, Vac14, Vcf1, Vdac1, Vegfb, Vgll4, Vipas39, Vldlr, Vwa8,
Washc1, Wbp2, Wfikkn1, Wipi1, Wnk4, Wwox, Xab2, Xdh, Xpa, Ykt6, Zbtb20, Zbtb7a, Zc3h12a, Zcchc3, Zdhhc7, Zfand2b, Zfp36, Zfp385a, Zfp395, Zfp524, Zfp672, Zfp740, Zfp771, Zfpl1, Zfyve21,
Zfyve26, Zmiz2, Znhit1, Zswim6
